Organism: Homo sapiens
Source: Harmonizome dataset CMAP Signatures of Differentially Expressed Genes for Small Molecules
Set type: small molecule perturbation
Association: gene-small molecule associations by differential expression of gene following small molecule perturbation
Measurement: gene expression by microarray

Increased expression (99):
ETNK2, TCP11L1, SUV39H2, CLN8, ZNF696, HOXC8, POMT2, USP12, RASAL2, ABCB8, SPON2, SLIT2, SAV1, TCP10L, TAFAZZIN, KCNJ4, BTF3P11, ABCA7, ZSCAN2, TRIM29, CNMD, LIG3, MAST2, NOL12, SCARB1,
KMT2A, ARID3B, PIP5K1A, FGF17, PHLPP2, GABRR2, FBLN1, SSH3, VPS13D, TBC1D2, ZFP36L2, ADORA1, DOK1, CHRM3, WTAP, SPIB, NFIB, ALDOB, OSGIN1, PPIL2, PRKCE, ZNF79, DOC2A, C8B, LEPR,
CNPPD1, ANP32A-IT1, RRBP1, CFAP410, SYT5, CORO7, FKBP1B, ENO3, AP4E1, ITGA2B, RGS10, CFHR4, SAYSD1, SLC7A1, SMARCA4, DNAJB12, PCM1, MOCS1, IQSEC2, KDM5A, RECQL5, SCLY, TNFRSF8, PAFAH2, SCARA3,
LENEP, APBB2, CA4, PPARA, IFI6, TRMT9B, AMPD3, BTRC, MRTFA, PAX8, EIF2AK1, VASH2, ARID4B, PRB1, SFRP4, SLCO2A1, KCNMA1, MYO1B, GIT2, ADARB1, ATPAF2, KRT17, MFAP3L, KCNAB1

Decreased expression (98):
- DYRK3 (dual specificity tyrosine phosphorylation regulated kinase 3)
- MAP3K20 (mitogen-activated protein kinase kinase kinase 20)
- GATB (glutamyl-tRNA amidotransferase subunit B)
- COX6A2 (cytochrome c oxidase subunit 6A2)
- THRAP3 (thyroid hormone receptor associated protein 3)
- DAPP1 (dual adaptor of phosphotyrosine and 3-phosphoinositides 1)
- SECTM1 (secreted and transmembrane 1)
- ING4 (inhibitor of growth family member 4)
- ZNF446 (zinc finger protein 446)
- DNAJC28 (DnaJ heat shock protein family (Hsp40) member C28)
- POLL (DNA polymerase lambda)
- CD34 (CD34 molecule)
- AGMAT (agmatinase (putative))
- ORAI3 (ORAI calcium release-activated calcium modulator 3)
- CALCOCO1 (calcium binding and coiled-coil domain 1)
- STIMATE (STIM activating enhancer)
- CLEC16A (C-type lectin domain containing 16A)
- LRP2 (LDL receptor related protein 2)
- VAX2 (ventral anterior homeobox 2)
- WLS (Wnt ligand secretion mediator)
- FAM204A (family with sequence similarity 204 member A)
- EMID1 (EMI domain containing 1)
- TSNAXIP1 (translin associated factor X interacting protein 1)
- TNFRSF14 (TNF receptor superfamily member 14)
- ARMC6 (armadillo repeat containing 6)
- GABPA (GA binding protein transcription factor subunit alpha)
- RNASEL (ribonuclease L)
- GNL3LP1 (G protein nucleolar 3 like pseudogene 1)
- CDKL3 (cyclin dependent kinase like 3)
- DAGLA (diacylglycerol lipase alpha)
- RCN1 (reticulocalbin 1)
- TFF2 (trefoil factor 2)
- RIN2 (Ras and Rab interactor 2)
- ZNF428 (zinc finger protein 428)
- STK16 (serine/threonine kinase 16)
- DYNC2H1 (dynein cytoplasmic 2 heavy chain 1)
- PTCD2 (pentatricopeptide repeat domain 2)
- NUDT18 (nudix hydrolase 18)
- BCAS1 (brain enriched myelin associated protein 1)
- IPO8 (importin 8)
- AFAP1 (actin filament associated protein 1)
- SH2D4A (SH2 domain containing 4A)
- GABRB2 (gamma-aminobutyric acid type A receptor subunit beta2)
- SERPINF1 (serpin family F member 1)
- RPAP1 (RNA polymerase II associated protein 1)
- SNAI2 (snail family transcriptional repressor 2)
- SLC9A2 (solute carrier family 9 member A2)
- CNKSR1 (connector enhancer of kinase suppressor of Ras 1)
- IKBKE (inhibitor of nuclear factor kappa B kinase subunit epsilon)
- CNGB3 (cyclic nucleotide gated channel subunit beta 3)
- CPLANE2 (ciliogenesis and planar polarity effector complex subunit 2)
- USB1 (U6 snRNA biogenesis phosphodiesterase 1)
- RAB3IL1 (RAB3A interacting protein like 1)
- TICAM1 (TIR domain containing adaptor molecule 1)
- VWA1 (von Willebrand factor A domain containing 1)
- SDC3 (syndecan 3)
- PRKACG (protein kinase cAMP-activated catalytic subunit gamma)
- SLC25A23 (solute carrier family 25 member 23)
- HSD17B1 (hydroxysteroid 17-beta dehydrogenase 1)
- NFKBIL1 (NFKB inhibitor like 1)
- RAB17 (RAB17, member RAS oncogene family)
- CPTP (ceramide-1-phosphate transfer protein)
- H2BC11 (H2B clustered histone 11)
- TRAF2 (TNF receptor associated factor 2)
- CYP1A1 (cytochrome P450 family 1 subfamily A member 1)
- C22orf46P (chromosome 22 open reading frame 46, pseudogene)
- KLHL25 (kelch like family member 25)
- TCTN1 (tectonic family member 1)
- CD79B (CD79b molecule)
- PHEX (phosphate regulating endopeptidase X-linked)
- PGBD5 (piggyBac transposable element derived 5)
- ARHGEF10L (Rho guanine nucleotide exchange factor 10 like)
- BTF3P12 (basic transcription factor 3 pseudogene 12)
- KMT5A (lysine methyltransferase 5A)
- THBS3 (thrombospondin 3)
- ETAA1 (ETAA1 activator of ATR kinase)
- ZNF329 (zinc finger protein 329)
- RPGR (retinitis pigmentosa GTPase regulator)
- PLCB3 (phospholipase C beta 3)
- PARPBP (PARP1 binding protein)
- CD1A (CD1a molecule)
- EFNA3 (ephrin A3)
- KYAT1 (kynurenine aminotransferase 1)
- FRS2 (fibroblast growth factor receptor substrate 2)
- MAP3K2 (mitogen-activated protein kinase kinase kinase 2)
- YIF1B (Yip1 interacting factor homolog B, membrane trafficking protein)
- LIG4 (DNA ligase 4)
- SOX12 (SRY-box transcription factor 12)
- DNAJC3 (DnaJ heat shock protein family (Hsp40) member C3)
- CRYBB2P1 (crystallin beta B2 pseudogene 1)
- GTF2I (general transcription factor IIi)
- TUBA3C (tubulin alpha 3c)
- REPS2 (RALBP1 associated Eps domain containing 2)
- KRI1 (KRI1 homolog)
- GDAP1 (ganglioside induced differentiation associated protein 1)
- CNNM4 (cyclin and CBS domain divalent metal cation transport mediator 4)
- TRIM52 (tripartite motif containing 52)
- IL4R (interleukin 4 receptor)

Set: arecoline-2657
